BRD-K40853697_STAT3 Inhibitor VI, S31-201_CL34_6.0_h_160.0_um
Homo sapiens, Harmonizome dataset LINCS L1000 CMAP Signatures of Differentially Expressed Genes for Small Molecules

Set type: small molecule perturbation
Association: gene-small molecule associations by differential expression of gene following small molecule perturbation
Measurement: gene expression by L1000 assay

Increased expression (78):
- SMARCA1 (SNF2 related chromatin remodeling ATPase 1)
- GIMAP5 (GTPase, IMAP family member 5)
- COL1A1 (collagen type I alpha 1 chain)
- AEBP1 (AE binding protein 1)
- NEFL (neurofilament light chain)
- FGFR3 (fibroblast growth factor receptor 3)
- GPX3 (glutathione peroxidase 3)
- FABP4 (fatty acid binding protein 4)
- FKBP1B (FKBP prolyl isomerase 1B)
- FAM117A (family with sequence similarity 117 member A)
- GLDC (glycine decarboxylase)
- PBX1 (PBX homeobox 1)
- PLOD2 (procollagen-lysine,2-oxoglutarate 5-dioxygenase 2)
- DKK1 (dickkopf Wnt signaling pathway inhibitor 1)
- IGFBP5 (insulin like growth factor binding protein 5)
- MAGEA3 (MAGE family member A3)
- THY1 (Thy-1 cell surface antigen)
- VAV3 (vav guanine nucleotide exchange factor 3)
- GSTM3 (glutathione S-transferase mu 3)
- NTRK2 (neurotrophic receptor tyrosine kinase 2)
- RCAN2 (regulator of calcineurin 2)
- MBP (myelin basic protein)
- CLU (clusterin)
- NID2 (nidogen 2)
- MMP19 (matrix metallopeptidase 19)
- CTSZ (cathepsin Z)
- GSE1 (Gse1 coiled-coil protein)
- CFD (complement factor D)
- CALD1 (caldesmon 1)
- TXNIP (thioredoxin interacting protein)
- MAL (mal, T cell differentiation protein (MAL blood group))
- DLK1 (delta like non-canonical Notch ligand 1)
- CADM1 (cell adhesion molecule 1)
- PLPP3 (phospholipid phosphatase 3)
- MAGEA6 (MAGE family member A6)
- TRIB2 (tribbles pseudokinase 2)
- CD36 (CD36 molecule (CD36 blood group))
- PLP1 (proteolipid protein 1)
- MYB (MYB proto-oncogene, transcription factor)
- COL11A1 (collagen type XI alpha 1 chain)
- TPD52L1 (TPD52 like 1)
- ADAM28 (ADAM metallopeptidase domain 28)
- UCHL1 (ubiquitin C-terminal hydrolase L1)
- SEMA3C (semaphorin 3C)
- SNAP25 (synaptosome associated protein 25)
- 1060P11.3
- CYBB (cytochrome b-245 beta chain)
- MLLT11 (MLLT11 transcription factor 7 cofactor)
- TSPYL5 (TSPY like 5)
- COL15A1 (collagen type XV alpha 1 chain)
- TMEM47 (transmembrane protein 47)
- SPARCL1 (SPARC like 1)
- IL1R1 (interleukin 1 receptor type 1)
- GLUL (glutamate-ammonia ligase)
- ZMAT3 (zinc finger matrin-type 3)
- THBS1 (thrombospondin 1)
- AQP1 (aquaporin 1 (Colton blood group))
- PRKAR2B (protein kinase cAMP-dependent type II regulatory subunit beta)
- DEPTOR (DEP domain containing MTOR interacting protein)
- SERPINA5 (serpin family A member 5)
- H2BC8 (H2B clustered histone 8)
- TNFAIP8 (TNF alpha induced protein 8)
- KRT19 (keratin 19)
- MFAP5 (microfibril associated protein 5)
- LUM (lumican)
- BEX4 (brain expressed X-linked 4)
- NLRP2 (NLR family pyrin domain containing 2)
- SERPINI1 (serpin family I member 1)
- EFHD1 (EF-hand domain family member D1)
- AKAP12 (A-kinase anchoring protein 12)
- MGP (matrix Gla protein)
- COL3A1 (collagen type III alpha 1 chain)
- DDR2 (discoidin domain receptor tyrosine kinase 2)
- RGCC (regulator of cell cycle)
- SORBS2 (sorbin and SH3 domain containing 2)
- MYRF (myelin regulatory factor)
- ALDH1A1 (aldehyde dehydrogenase 1 family member A1)
- MARCKS (myristoylated alanine rich protein kinase C substrate)

Decreased expression (59):
- PLN (phospholamban)
- TACC2 (transforming acidic coiled-coil containing protein 2)
- CNDP2 (carnosine dipeptidase 2)
- PI3 (peptidase inhibitor 3)
- CD44 (CD44 molecule (IN blood group))
- AP1S1 (adaptor related protein complex 1 subunit sigma 1)
- TGFBI (transforming growth factor beta induced)
- DUSP6 (dual specificity phosphatase 6)
- GPRC5A (G protein-coupled receptor class C group 5 member A)
- RTN2 (reticulon 2)
- SLC6A14 (solute carrier family 6 member 14)
- MMP3 (matrix metallopeptidase 3)
- BMP2 (bone morphogenetic protein 2)
- CEBPB (CCAAT enhancer binding protein beta)
- SPRY2 (sprouty RTK signaling antagonist 2)
- MBOAT7 (membrane bound acylglycerophosphatidylinositol O-acyltransferase MBOAT7)
- SPR (sepiapterin reductase)
- IGL (immunoglobulin lambda locus)
- PCCB (propionyl-CoA carboxylase subunit beta)
- BAX (BCL2 associated X, apoptosis regulator)
- RPIA (ribose 5-phosphate isomerase A)
- OXA1L (OXA1L mitochondrial inner membrane insertase)
- IFITM3 (interferon induced transmembrane protein 3)
- VDAC1 (voltage dependent anion channel 1)
- HOPX (HOP homeobox)
- ERBB2 (erb-b2 receptor tyrosine kinase 2)
- KLK5 (kallikrein related peptidase 5)
- FABP5 (fatty acid binding protein 5)
- PHLDA2 (pleckstrin homology like domain family A member 2)
- JCHAIN (joining chain of multimeric IgA and IgM)
- PDZK1IP1 (PDZK1 interacting protein 1)
- DSG1 (desmoglein 1)
- MAPKAPK3 (MAPK activated protein kinase 3)
- TM4SF1 (transmembrane 4 L six family member 1)
- CLDN3 (claudin 3)
- TRAPPC3 (trafficking protein particle complex subunit 3)
- IGKC (immunoglobulin kappa constant)
- MSLN (mesothelin)
- JMJD6 (jumonji domain containing 6, arginine demethylase and lysine hydroxylase)
- KRT1 (keratin 1)
- CXCL14 (C-X-C motif chemokine ligand 14)
- GNAS (GNAS complex locus)
- CXADR (CXADR cell adhesion molecule)
- CD47 (CD47 molecule)
- EXT1 (exostosin glycosyltransferase 1)
- CALML5 (calmodulin like 5)
- IDH2 (isocitrate dehydrogenase (NADP(+)) 2)
- ISG15 (ISG15 ubiquitin like modifier)
- ENOPH1 (enolase-phosphatase 1)
- CLTB (clathrin light chain B)
- F2RL1 (F2R like trypsin receptor 1)
- CCNB2 (cyclin B2)
- CDKN1B (cyclin dependent kinase inhibitor 1B)
- DERA (deoxyribose-phosphate aldolase)
- AGPAT5 (1-acylglycerol-3-phosphate O-acyltransferase 5)
- CDC42 (cell division cycle 42)
- PWP1 (PWP1 homolog, endonuclein)
- IDI1 (isopentenyl-diphosphate delta isomerase 1)
- TXNL4A (thioredoxin like 4A)
